# Molsidomine

Organism: Homo sapiens
Source: Enrichr library LINCS L1000 Chem Pert Consensus Sigs
Set type: genes differentially expressed after treatment with a drug or compound
Resource: https://maayanlab.cloud/sigcom-lincs/#/Download

Up-regulated or higher (245):
CNPY3, LGALS8, SLC25A1, ADAMTS5, SERPINF1, ANKRD10, TMEM14A, MLPH, PBXIP1, PTGES2, SPARCL1, KRT17, NAA15, PRL, IMPA2, HPGD, MED15, CD84, IFITM2, TCTA, ITGAL, F13A1, MICAL3, PRR5, C1QB,
RANBP1, KIF20A, CD81, KRT16, NREP, ENO2, MKNK1, POLG2, CHST2, MAGEA12, CCL18, CCDC88A, FZD2, ABCG1, HMG20B, AP5M1, DHPS, REXO2, IFITM3, SIGLEC1, ALDH3A2, GRIA2, AKAP9, PTMS, KIF5B,
CITED1, STAB1, PAXIP1, PCLAF, SLC2A6, PMP22, NXT2, NUPR1, SIX2, EZH2, SERPINB3, KANK2, EIF1AY, DSTN, MCM3, STAP1, GRAMD4, SPON2, C1QA, MPPED2, WASL, POP5, MED24, MCOLN1, COG2,
GCLC, SNX10, TIMP3, SRC, TFF3, EML3, CA11, RPS4Y1, CPSF4, SSX1, CYB5A, IDH3A, CD163, VPS72, ANGPTL4, SMAD7, CP, TMEM259, GSAP, SFTPB, PLA2G2A, KDELR1, ANKRD36, ATP6V0E2, CHERP,
SUB1, INPP4B, NAPA, HOXA11, EMX2, BSG, HDHD5, SDHAF3, DROSHA, MSX1, LAMB2, CCL8, MAGEA3, TRIB2, CALR, POLR2J, ALG8, SPP1, CDK2AP1, AMDHD2, STK26, TMEM158, FBN2, POSTN, PTN,
CD14, BRIX1, HLA-DPA1, FOXD1, TSEN2, HLA-DPB1, GPR88, ANGPT1, PGGHG, TGM2, DESI2, GRK3, ACIN1, RNASE1, LGR5, PDHX, POLR2J2, PAGE4, ACADVL, PRAME, RXRA, BHMT2, ADA, VSIG4, FCER2,
CD58, ZNF22, PI4KA, ILF2, RHOH, DNAJC24, ATP6V1D, MMP2, OPN3, ZNF277, FKBP11, ABHD17A, HPGDS, MS4A6A, GLUL, RAMP1, NNMT, PFN2, ENPP2, GSTA4, CTSK, DUSP14, KCNMB1, DENND4B, MAPK1,
MEST, UBL3, DGCR2, SPON1, SLC1A3, CXCL13, CA12, TNC, GAS2L1, ADORA2B, BPGM, LPCAT1, COL5A1, TMEM176B, CDKN2A, NXN, COL4A2, PDCD6, TRAPPC3, COL3A1, BCHE, TPSAB1, CREG1, IL2RB, PSD4,
TPSB2, CLDN4, UTP18, NPR3, VPS45, NNT, TOP2A, RBM48, SELENOP, CCDC86, TMEM267, SLC39A6, MAGEA6, PRF1, FMOD, SUV39H1, CAMK1, MMP14, POLR1D, PPP4R3A, SETBP1, FAM3C, PPIC, BNIP3, B4GALT3,
TMEM176A, TCF4, DMPK, ADARB1, HOXB2, LUM, FAM193B, BAG2, SPRY1, SCP2, COG5, UBE2S, SLC12A7, RHOA, HOXC10, FIS1, WIZ, RIT1, SLC4A2, GZMA

Down-regulated or lower (243):
ISG15, SPINT2, SARAF, PABPC4, TKT, CEACAM6, AZIN1, LEPROT, BEX4, S100A12, CLINT1, BMP6, SLC35E3, FZD6, ANXA3, COLEC11, TF, ALDOA, ACAT2, XRCC5, IL7R, ERG, TOMM34, NTRK2, CLEC11A,
MT1X, MT1H, SPARC, PRKCH, SGK1, MARCKS, SLC43A3, MT1G, MS4A3, DDIT4, C7, SP100, UMOD, KDM3A, CXCL12, THBS1, SERPINA1, CDCA4, EIF5A, BIRC3, GNAI2, CDKN1A, MATN2, IARS2, CD93,
CD52, MT1HL1, PIK3IP1, VNN1, CHFR, TFPI2, RBMS1, ROBO1, TUBA4A, ANK2, CDH1, AK4, SLC38A1, CYP4B1, CAB39, SERINC5, ZBTB16, FABP1, SCG5, EFCAB14, CRABP1, ASAP1, GNAQ, ACVR1, DEFB1,
MGLL, LRRFIP1, PF4, SEC63, FGFR3, EBP, MPO, GSTM3, SPINK1, ALDOB, PRKAR2B, MSLN, CXADR, ADIRF, TMBIM6, ADAT1, CXCL8, ADGRG6, TCP1, DIAPH2, MT2A, ELF1, MT1F, CFD, THBD,
IDH2, PLSCR1, G0S2, S100P, FGFR4, SLCO3A1, PHKG2, TACSTD2, EIF5, CLC, NUP93, RASSF2, ATP6V0B, ANXA1, DUSP3, CIRBP, PDIA3, IL1R1, DNAJC6, ZMYND8, NEBL, NGRN, FAM171A1, SRPX, NFIB,
CHST15, RNF128, CSGALNACT1, DPYSL3, PDCD4, TMBIM1, AREG, CBFB, FOLR1, VWF, PHLDA1, RBP1, FAM111A, MLF1, KYNU, INAVA, TGFA, PDE1A, HSPA1A, JAG1, RRAGD, CYCS, BHLHE41, EPB41L4B, GREM1,
MRPL18, CRISPLD2, MKNK2, MAP1LC3B, STOM, PABPC3, DNAJB4, ARHGAP29, MSMO1, TOB1, PLLP, BPI, DDX42, RAB21, PPIF, DKK3, HMGA1, NET1, CLDN10, PDZD8, BST1, INSR, CDH3, ALCAM, STXBP2,
PADI2, TFRC, ADGRG2, THEMIS2, COL14A1, CRISP3, LXN, PEG3, FHL1, DAXX, KCNJ16, CYBA, FERMT1, DDX21, LAMP3, PRKACB, CAST, LY75, MAL, NUDT4, HBB, MT1E, CPE, PELI1, MAMLD1,
TCEAL2, ATIC, LMO2, PBLD, PBX3, NMRK1, TSPYL5, GRAMD1C, DLK1, XPNPEP1, F2RL1, FABP4, ERP44, PLPBP, BAMBI, MX1, PFKFB3, DOK5, ANK3, FSCN1, CSF2RB, ID1, SKAP2, LEFTY1, RIPK2,
CCNE2, RPS6KA2, ADD3, CA2, ATF3, GNG5, UCHL1, GCA, FAM53C, DEFA4, TNFAIP3, LTBP1, DHCR24, STAR, PRG2, ICAM2, SORL1, EAPP
